Organism: Homo sapiens
Source: BioGRID ORCS
Library: Human Improved Genome-wide Knockout CRISPR Library (CRISPRn, knockout, Cas9)
Format: Pool, negative selection
Genes scored: 17988
Analysis: MaGeCK
Hit criterion: Score.3 (FDR) < 0.05
Study: Chai AWY (2020), PMID 32990596

Hits (1109):
SNRPD3, PSMB5, RAN, ARFRP1, PPP1R8, DHDDS, CDC27, CENPM, SNU13, CRCP, EGFR, SF3B5, PHB2, SRP54, MEPCE, CCT3, WDR74, RPL23, COPS5, CDK1, TPI1, PSMG4, HSPA9, PRPF38A, GSPT1,
RPS19, RPL36, XAB2, IMP3, UBA52, RPL13, AURKB, EIF4A3, RPL3, RUVBL2, TUT1, HINFP, POLR2A, PSMA6, SEC61A1, ABCE1, PSMB2, MED27, COPB2, POLD1, COPS8, INTS6, SNRPD1, IARS1, ARPC4,
SF3B3, FAU, UBE2C, POLR2F, EFTUD2, KIF23, SUPT5H, SNRPF, PRPF31, ALG2, PSMB4, RPL11, PFDN5, LIAS, CPSF3, BRF1, ATP6V0C, LSM4, RPL18, YRDC, PHB1, PFDN6, CSE1L, RPS8, NUDT21,
ATP6V1A, POLR2L, RRM1, AARS1, LSM7, VPS28, RANGAP1, RPA3, RPS20, RPS11, MARS1, POLR2E, PSMB1, PUF60, UBR4, DDX54, ESPL1, PAM16, SF3B6, SBDS, HSCB, ARIH1, PES1, DDB1, HMGCS1,
SF1, INTS11, PSMB3, EIF3I, NAA50, FDX2, RPS12, SF3A3, PPIL1, POP5, MYC, GPN2, TICRR, UBE2I, TRMT112, RPL8, POLR3A, RPLP1, RPS3, ENDOG, RRS1, SMU1, SEC13, PSMC4, PTPN23,
WDR43, LSM2, ANAPC2, PPAN, NCAPG2, EIF3D, VCP, PLK1, EIF3B, XRCC6, PGD, SRSF3, DDOST, CDC37, BANF1, UBE2M, CLP1, PCBP1, CDC23, ORC6, COPZ1, RABGGTB, RACK1, COPA, CDC25B,
CDIPT, DTL, PRPF38B, MFAP1, BIRC5, RAD51, UBL5, ABCB7, MAD2L1, NIP7, PAK1IP1, GNL3, MCM3AP, GMPPB, GRB2, SF3B4, CDC7, CKAP5, TXNL4A, HNRNPL, UBTF, DNM2, AQR, GTPBP4, PSMD11,
CCNK, ZPR1, TONSL, CDC16, GPI, SACM1L, THOC5, NVL, PRPF19, ALDOA, ATP6V0D1, SRSF2, NOP58, CSTF3, SPC24, PPWD1, WDR18, ECD, RRM2, LUC7L3, CHMP2A, RPL37A, CCT8, SNF8, KAT8,
ATP2A2, CHAF1A, FARSA, PDCD7, ANAPC10, PWP2, CIAO2B, LAS1L, NCBP2, RAD51C, SNUPN, POLR2G, HNRNPK, SDHC, LONP1, RBMX, POLR3K, OTUD5, TRMT5, COPS6, RPA2, TAF6, PPP1CB, GINS4, TOP2A,
TLK2, RPP38, DDX56, CHAF1B, CRNKL1, CDK9, RPAP1, GINS1, SART3, RPL19, MCM7, ELOB, RTF2, SRSF1, PSMA4, NOP16, PRMT1, SDE2, DDX47, NRF1, MDN1, SIN3A, COPB1, PSMA3, TPT1,
LRR1, CTDP1, RBM14, IGBP1, INTS9, PSMD2, CDT1, CHCHD4, AP2S1, MPRIP, RPL28, DKC1, RPS21, NARS1, VSTM2A, PSMA7, ELL, SARS1, GPKOW, PRPF8, SRP19, ARL2, BCL2L1, TUBGCP4, POLR3E,
TAF1C, EIF4A1, NUBP1, GLRX5, MCM5, UTP4, CDC20, MAT2A, G6PD, PRIM1, TUBB, NAT10, ZMAT2, CAND1, POP1, CTCF, MCM2, UFD1, RRN3, GINS2, ATP6V1B2, LIN52, DAD1, LRRC57, TUBB4B,
PFDN2, PPIL2, DDX49, RTCB, RPS9, RCC1, SNAPC2, SPOUT1, NIFK, TRIM37, H2BC9, LARS1, RRP9, GPX4, UTP18, DYNC1H1, EIF3G, POLR2C, PCID2, LAMTOR2, EIF3F, GRWD1, RPL10A, TSLIG1, DYNLRB1,
PRPF4, YAE1, POLR3B, PRPF40A, UTP20, EFL1, SMC4, MAK16, SNRPB, IPO13, EEF2, POLR1F, WDHD1, GNL2, ALG1, NLE1, RSL1D1, DMAP1, ERCC3, AKIRIN2, DDX19A, SS18L2, NUP88, ANAPC11, SYS1,
CSNK1A1, PDPK1, LTO1, SUPT16H, CCT2, TANGO6, STX18, PSMD3, EIF2B4, TEAD1, SNRPD2, YARS1, WDR33, TOMM22, FEM1B, RINT1, POLR1C, MAX, USE1, SUPT6H, GTF3C5, SOD2, DDA1, PPP4C, NUCLEOLIN,
BUB3, GTF3C2, CCNA2, FNTA, YJU2, SNRNP40, TTI2, USP7, TIMM29, BYSL, CNOT3, VPS18, USP39, STN1, EIF6, ILF3, AAMP, GEMIN4, PSMC3, USP5, EXOC3, COPS2, RPS23, ATP6V0B, HEATR1,
RBBP4, DUT, ACTR10, NSL1, TFDP1, BUD23, DHX37, PCNA, NCBP1, MED11, PLRG1, CWC22, FBXO5, SNAPC3, EPRS1, NCAPG, WDR75, STAMBP, BRF2, LCE2A, ACTL6A, CDC5L, ANAPC1, SMC1A, FOXM1,
SNW1, NCAPH, PRELID1, UTP6, EXOSC6, DDX41, C19orf53, SF3A1, BRD4, GGPS1, ZBTB17, ATP6V1G1, PTPN11, PSMA2, DDX18, TSR2, PPP1R12A, NUP133, TUBGCP6, TRAPPC3, NUTF2, POLA2, RPP25L, WDR70, GTF3C1,
EIF2B3, KRTAP4-11, GPN1, EIF3A, CDC45, DBR1, UPF1, SYMPK, EXOSC9, NOC4L, SNRPA1, TRAPPC1, CTC1, MAD2L2, ADAR, GTF2E1, NCAPH2, TUBA1B, NDOR1, PSMA1, VARS1, NAA15, KLF5, RAB6A, MED22,
CCT4, HEXIM1, BOP1, CLNS1A, RPL27, TTC27, NEDD1, PSMB7, H2BC4, DDX24, KCMF1, TRNT1, PKMYT1, GAPDH, HAUS1, PSMC6, SAMM50, SETD1A, PELO, DHX33, ZBTB35, MMS19, PMF1, RNH1, IMP4,
WDR73, GMPS, NHLRC2, CCT7, DYNC1I2, HTATSF1, NPLOC4, ABT1, NOP56, BCS1L, THOC2, CIAO3, MED30, PAFAH1B1, YJU2B, ATP6V1E1, ZNF335, WDR7, CENPW, IDH3A, POLR2H, USP37, CAD, MTREX, EXOC1,
HCFC1, RAE1, SRBD1, HIRA, RPL36A, NUP85, SNAP23, DDX51, SF3A2, CFAP298, WDR77, AMD1, INTS7, PSMB6, RPL18A, PLK4, TRAPPC8, RPF2, RIC1, CPSF2, CENPN, UXT, PPIL4, CCDC51, KARS1,
RPS18, RPF1, MYBL2, TTC1, SNRNP25, PGK1, NFU1, GTF2B, COPE, CFL1, RRP12, KPNB1, PSMG3, TBCB, RMP64, COPG1, EXOSC4, DDX21, EXOC5, NAA20, POLR1B, RPE, MED20, POT1, ACTB,
NHP2, RPL27A, PPP2R1A, TIMM13, RPS5, RPL5, RPS16, GPS1, PSMA5, SPCS3, SLC4A7, VHL, TELO2, ISCU, RFC2, NEDD8, DDX20, NUP155, CDK2, RACGAP1, DDX10, RBM17, BRAT1, SNRNP200, INTS1,
UTP15, PSMD4, SMC6, SOD1, KRR1, GBF1, INO80, SNAPC4, DHX36, KIF18A, TRIAP1, DHX16, ZNHIT1, RBX1, EIF3J, YPEL5, ERH, TFIP11, TIMM10, ATXN10, FAM50B, MVK, ACTG1, ORC1, MYBBP1A,
BUD31, INTS4, TRRAP, ZNF830, GRPEL1, POLR1E, FARSB, TOPBP1, POLR3C, RPA1, UTP25, PKM, CENPA, RNMT, RPL15, LGALS9, NELFB, TUBG1, SEC16A, MED4, RPL35, EIF1, LYRM4, TOP3A, SUGP1,
NUS1, TMED10, CDK6, GEMIN7, POLR2B, MRPL34, POLR2I, DNAJA3, NAPA, RBM25, DTYMK, FBXW11, RFC4, SHQ1, SPDL1, EBNA1BP2, SMG1, PGGT1B, CARS1, EFR3A, ENO1, BCAP31, VPS72, MED26, SDAD1,
RPS14, BMS1, VPS16, MPHOSPH10, ALG13, UTP11, DCTN2, HK2, LTV1, GTF2A2, OGT, POLR2D, SON, RPS13, NUBP2, NOL10, ELOF1, THOC3, U2AF2, PHAX, CDK11A, KIF11, NKAP, KIN, CMTR1,
NOPCHAP1, EDC4, LSM5, EIF2B2, CMPK1, PPP1R10, LIMS3, DNMT1, PPP1R7, MCRS1, PRMT5, CENPC, RRAGA, RIMBP3B, XRCC5, KATNB1, ELP6, WARS1, NUDC, MCM6, RPS4X, WDR36, CHMP7, MBTPS1, PREB,
EWSR1, ISY1, LETM1, SMG6, PSMD14, THAP1, NOC2L, U2SURP, TIMM44, WDR48, TPR, EDF1, RIOK1, TRAPPC5, NSF, NBAS, TBCD, ZNF511, DDX27, DONSON, ZBTB11, SLU7, MED6, DDX5, ABCF1,
ATP6AP1, CCAR1, C9orf78, SRSF11, SMS, CDC42, RBM19, XRN2, YAP1, USP8, HMGCR, USP36, HAUS7, TEX10, TUBGCP3, SARS2, PSMD1, HAUS4, MAP2K3, ATP6V0E1, VIRMA, MED28, EIF5A, RPL13A, WDR82,
SPRTN, SEC61G, DLD, DIMT1, POLR1H, NSA2, PELP1, VRK1, LAMTOR3, RAD21, ANKLE2, XPOT, 729574, ZNHIT2, WBP1, RIOK2, GET3, C19orf25, ING3, ALYREF, VCPIP1, RPS29, ELAC2, DDX39B, BIRC6,
SSU72, AP2M1, RPL31, SRSF7, SKA2, SLC39A7, RPL4, TTC4, ADAT3, UBA1, RPN1, TPX2, RFC5, SF3B1, COPS4, URI1, RNPC3, NOL7, XRN1, SYF2, DHX8, FOSL1, DDX6, RBBP6, NGDN,
DDX59, GABPB1, BCAS2, HYPK, UPF2, NOL6, SETD2, WDR3, SSRP1, SNRNP35, PIP5K1A, EP400, CCDC86, RPS7, RPL24, TUBA1C, CDK12, ZNF559, RPP14, GNB1L, FDPS, MED12, MTOR, MED14, MED21,
ZNF407, INTS3, METTL16, PSMD6, NFS1, PRC1, ALG11, CHERP, YIPF5, LSM11, STAG2, GTF2H4, DSCR4, RPS15, NUP50, RPN2, EIF2S1, MASTL, MRTO4, CDK7, NSMCE3, ANAPC4, RNF113A, CCNH, PITRM1,
SF3B2, PRKRA, RHEB, NUDT4, SFPQ, LSG1, ARHGEF7, DARS1, FUT1, EIF2B5, PABPN1, FZR1, DHX15, RBBP5, PSMD13, RPP21, PIK3R4, CDC123, NELFCD, XRCC3, AFG3L2, CCT5, RPS15A, TP53RK, DNLZ,
PISD, GEMIN8, RPS24, NAPG, BTAF1, INO80B, TARS1, TAF1A, ERCC2, RBM39, CENPL, INTS2, UBE2S, NOL12, E4F1, GARS1, AARS2, UQCRH, STRAP, NDUFA11, SLC39A10, RPL30, RCL1, ARMC7, GUK1,
EXOSC8, POLR1A, CCT6A, SNAPC1, SLC25A38, CDC73, VPS25, STARD7, EXOSC3, PABPC1, POLE, OSGEP, FDXR, XPO1, ELP3, PPIE, NOB1, TAF12, EXOSC7, RPLP0, AHCTF1, RTEL1, PDCD11, PFN1, RPLP2,
CSNK2B, ELOC, ELP2, LDHA, BCLAF1, PPA1, FBL, ISCA2, NUP160, NELFA, PDRG1, GAR1, POLR2M, ELP1, PGAM1, ARPC2, HAUS5, TOMM20, SNRNP27, GET4, URB2, SUPT4H1, PABIR1, TMCO6, POP4,
CINP, FUBP1, VARS2, NFKB2, AATF, NAA10, CXXC1, AIRIM, GEMIN5, POP7, TUFM, SMG5, THOC7, ATP6V1C1, MTPAP, RANBP3, SLMAP, CDC6, FNTB, MED17, DNAJC17, GIGYF2, EIF3CL, YY1, CNOT9,
SRP9, CEBPZ, COG8, CDCA8, CPSF6, SART1, CWC25, EIF3K, SMNDC1, HSF1, FITM2, KDM2A, U2AF1, ZNF574, EXOSC2, MYH9, RFC3, KCTD10, RRP7A, IFITM3, RPL17, CRCT1, EIF2S2, SRCAP, GEMIN6,
GTF3C3, CCNB1, SLC35B1, RUVBL1, TIMM8A, SRM, PRELID3B, ISG20L2, CHMP6, SLC2A1, NUP214, NSMCE1, SMC3, LSM6, DNTTIP2, DHPS, VMA12, KANSL1, MCM3, DDX11, TNPO1, ARF4, HAPLN4, PYROXD1, SLC25A3,
SRP72, CAPZB, SAP18, RHOQ, SRSF10, ALG14, INCENP, BUB1B, NPY4R, SRFBP1, CHEK1, SYT15, GABPA, NOL8, RAB10, PCBP2, UBR5, EXOC8, POLD3, TSEN34, TAF1B, RNF20, HMGA1, KRTAP5-6, LCE1F,
ENY2, NPAT, TLK1, PAF1, RPL7A, PRPF6, NRDE2, CTDNEP1, VPS37A, TCP1, STX5, POLE2, TSG101, MAGOH, ATP6V1D, SAP30BP, SCFD1, EIF3E, TERF1, TBC1D20, H2AC14, TIMM9, RPL23A, KANSL2, GGTLC2,
DNAJB6, ALG1L1P, RPL26, UBB, LCE1A, RPL32, SPC25, RPL34, SNRPG

Screen: Cell-essential genes in ORL-136
Authors screened for genes whose KO resulted in decreased fitness in this oral squamous carcinoma cell line
Cells: ORL-136 (Oral Squamous Cell Carcinoma Cell Line)
Setup: Timecourse, 18 Days
Phenotype: cell proliferation
